CRCGN010_HEPG2_24H:F11
Homo sapiens, Harmonizome dataset Carcinogenome Chemical Perturbation Carcinogenicity Signatures

DMSO perturbation at 24 h in HEPG2 (Carcinogenome)

Set type: small molecule perturbation
Association: gene-small molecule perturbation associations by differential expression of gene following small molecule perturbation
Measurement: gene expression by L1000 assay

Increased expression (24):
NOTCH1, PPARG, MAP7, MAMLD1, CXCL2, CIAO3, UBQLN2, RPL39L, INPP4B, AMDHD2, CHN1, LOC122526780, PCDHB11, EPHA3, TBXA2R, JADE2, HSPA1A, CHMP6, TNIP1, GPATCH8, MAPK3, OSBP2, P4HTM, MEST

Decreased expression (25):
- CCNB2 (cyclin B2)
- CCNB1 (cyclin B1)
- CASP7 (caspase 7)
- OXA1L (OXA1L mitochondrial inner membrane insertase)
- ISOC1 (isochorismatase domain containing 1)
- CTSD (cathepsin D)
- GNAS (GNAS complex locus)
- MAPK13 (mitogen-activated protein kinase 13)
- HSD17B11 (hydroxysteroid 17-beta dehydrogenase 11)
- ADI1 (acireductone dioxygenase 1)
- PPP2R3C (protein phosphatase 2 regulatory subunit B''gamma)
- PPOX (protoporphyrinogen oxidase)
- PPP2R5E (protein phosphatase 2 regulatory subunit B'epsilon)
- USP6NL (USP6 N-terminal like)
- DHRS7 (dehydrogenase/reductase 7)
- ZNF586 (zinc finger protein 586)
- HYOU1 (hypoxia up-regulated 1)
- GOLT1B (golgi transport 1B)
- IARS2 (isoleucyl-tRNA synthetase 2, mitochondrial)
- SNX11 (sorting nexin 11)
- VPS37C (VPS37C subunit of ESCRT-I)
- PCK2 (phosphoenolpyruvate carboxykinase 2, mitochondrial)
- ITGB1BP1 (integrin subunit beta 1 binding protein 1)
- CCDC86 (coiled-coil domain containing 86)
- ST6GALNAC2 (ST6 N-acetylgalactosaminide alpha-2,6-sialyltransferase 2)
